Organism: Homo sapiens
Source: Enrichr library LINCS L1000 Chem Pert
Set type: genes differentially expressed after treatment with a drug or compound
Resource: https://clue.io/

Up-regulated or higher (16):
- ABCA4 (ATP binding cassette subfamily A member 4)
- ACOT9 (acyl-CoA thioesterase 9)
- ADCY2 (adenylate cyclase 2)
- ADH5 (alcohol dehydrogenase 5 (class III), chi polypeptide)
- ALG12 (ALG12 alpha-1,6-mannosyltransferase)
- ARHGAP19 (Rho GTPase activating protein 19)
- ARHGAP22 (Rho GTPase activating protein 22)
- ASMTL (acetylserotonin O-methyltransferase like)
- EPB41L1 (erythrocyte membrane protein band 4.1 like 1)
- GABRA4 (gamma-aminobutyric acid type A receptor subunit alpha4)
- HSD17B11 (hydroxysteroid 17-beta dehydrogenase 11)
- HTR3A (5-hydroxytryptamine receptor 3A)
- INVS (inversin)
- NFIB (nuclear factor I B)
- RASA1 (RAS p21 protein activator 1)
- RNF34 (ring finger protein 34)

Down-regulated or lower (5):
- ARID5B (AT-rich interaction domain 5B)
- CORO1A (coronin 1A)
- HOXB8 (homeobox B8)
- TBC1D1 (TBC1 domain family member 1)
- TMEM97 (transmembrane protein 97)

Gene set: CPC019 HA1E 6H-BRD-K58479490-10.0
